# AF-71-GL94_0.1uM

Organism: Homo sapiens
Source: Harmonizome dataset NIBR DRUG-seq U2OS MoA Box Gene Expression Profiles
Set type: drug perturbation
Association: gene-drug perturbation associations by differential expression of gene following drug perturbation
Measurement: gene expression by RNA-seq

Dose=0.1uM, 2-(5-chloro-2-methyl-N-methylsulfonylanilino)-N-(2,6-difluorophenyl)acetamide (Novartis, 2210370)

Increased expression (5):
- GAPDH (glyceraldehyde-3-phosphate dehydrogenase)
- MRPS11 (mitochondrial ribosomal protein S11)
- PPDPF (pancreatic progenitor cell differentiation and proliferation factor)
- RHOG (ras homolog family member G)
- GALNT10 (polypeptide N-acetylgalactosaminyltransferase 10)

Decreased expression (4):
- SLC39A7 (solute carrier family 39 member 7)
- FKBP14 (FKBP prolyl isomerase 14)
- SPATA2 (spermatogenesis associated 2)
- TCEAL8 (transcription elongation factor A like 8)

Link: https://pubchem.ncbi.nlm.nih.gov/compound/2210370
